Set: PSMB5
Species: Homo sapiens
Database: Harmonizome dataset CM4AI KOLF21J CRISPRi Gene Perturbation Atlas
Description: proteasome (prosome, macropain) subunit, beta type, 5. The proteasome is a multicatalytic proteinase complex with a highly ordered ring-shaped 20S core structure. The core structure is composed of 4 rings of 28 non-identical subunits; 2 rings are composed of 7 alpha subunits and 2 rings are composed of 7 beta subunits. Proteasomes are distributed throughout eukaryotic cells at a high concentration and cleave peptides in an ATP/ubiquitin-dependent process in a non-lysosomal pathway. An essential function of a modified proteasome, the immunoproteasome, is the processing of class I MHC peptides. This gene encodes a member of the proteasome B-type family, also known as the T1B family, that is a 20S core beta subunit in the proteasome. This catalytic subunit is not present in the immunoproteasome and is replaced by catalytic subunit 3i (proteasome beta 8 subunit). Multiple transcript variants encoding different isoforms have been found for this gene. [provided by RefSeq, Jan 2009] (NCBI Entrez Gene Database, 5693)
Set type: gene perturbation
Association: gene-gene perturbation associations by differential expression of gene A following perturbation of gene B
Measurement: gene expression by RNA-seq

Increased expression (240):
CHRNG, SH2D6, PROB1, RCSD1, KCNJ9, KCNJ2, CSMD3, GFAP, SLC30A2, MUSK, ADH1A, PLXNB2, IQCH, PNMA5, ADGRE3, IGFL2, CD1D, CYP2A13, TMEM176B, NXPH3, ADRB2, ATG9B, PON1, PGBDF, OSGIN1,
GPR22, CA7, ITIH4, PRR22, NWD1, GPA33, SLC10A4, EPHB3, RHEB, PRSS21, PODN, TPH1, RASGRF1, LOC105378220, GYS2, SFTPB, PRODH, KCNIP3, KCNE2, PHYHIPL, ATP8B4, TMEM82, CYP26A1, AVP, SPHK1,
SPX, ANKRD30B, ACKR5, JCAD, PNLIPRP2, RHCG, FMO2, SLC2A7, C1QTNF9B, IGSF23, USP42, TMEM40, TTR, HJURP, NECTIN4, CFAP157, DRC5, SPEGNB, FAM240A, LIPT2-AS1, PRRT1B, GREP1, CALHM4, MUCL3, CLEC20A,
ITPRID1, SPACDR, ATP4B, DLK1, IRF5, VIT, CD300LG, ECT2L, DPF3, COL19A1, LOX, TMPRSS11F, SPOCK2, NECAB2, CEMP1, BIK, POLR2J2, IL1R2, CELA2A, SEMA3G, KLRF2, TLR8, HAPLN2, NR1I2, CBLN3,
GOLGA6L4, CLIP4, MAG, NR1H4, VPREB3, TMEM132D, KCNA2, BTNL9, PLA2G2A, DPRX, GLOD5, DGCR6, DHX16, GOLGA6D, LAIR1, F2RL3, GPR12, CST2, KCNK7, ARHGAP20, DNAJB13, CYP8B1, ESPNL, ZNF703, RGS12,
SLC13A5, RBFOX1, CDC20B, SLC11A1, NAT2, COX6A2, MESP1, EFCAB13, OCM, FCRLB, CHST5, NT5C1B, PGR, LHX5, CYP2D6, NKX6-2, CTXN2, LRP3, CRHR1, CCL19, CDK20, GRIN3A, PDZRN4, TYR, ZNF333,
KLK6, KLK5, C8G, MYLK4, CLEC2L, THEM6, SNTN, TRPM2, NUTM1, NOS3, APOL1, APOL4, GDPGP1, TMPRSS12, GABRG1, GSTO1, DLGAP5, PASD1, ICAM2, MMP12, ANGPTL3, CADPS2, IFITM10, KCTD4, RERGL,
AMER3, HSPB2, LAMB3, OR6X1, ZXDB, MAPK11, ACADVL, KMO, ADCY4, FOXP2, CCL27, WNT4, KCP, SUN3, HS3ST6, NAIF1, COL24A1, SPATC1L, TOP2A, HEPHL1, CYS1, C1D, KCNK2, FCHO2, GSG1,
OR3A2, EAPP, ALDH1A3, TMEM196, SOX21, MYLK3, SNX13, NDUFAF3, RBM8A, KIF24, SNTA1, TOX4, TNFRSF1A, SMIM47, COMMD6, ZSWIM4, GLRX3, FMO3, PCNX1, PYGO2, SEPTIN11, MAP2K5, NISCH, WRNIP1, CREBBP,
KRTCAP2, JAG1, ZSCAN26, POLQ, PLS3, RNF20, SESN3, MRPS31, RPIA, RPAIN, SELENOT, SH3RF1, COL6A2, KIAA1671, SNRPD1

Decreased expression (149):
- ZNF343 (zinc finger protein 343)
- PKP3 (plakophilin 3)
- RGPD5 (RANBP2 like and GRIP domain containing 5)
- JUNB (JunB proto-oncogene, AP-1 transcription factor subunit)
- KCNH3 (potassium voltage-gated channel subfamily H member 3)
- BTN1A1 (butyrophilin subfamily 1 member A1)
- GH2 (growth hormone 2)
- GIP (gastric inhibitory polypeptide)
- FLT3 (fms related receptor tyrosine kinase 3)
- FER1L6 (fer-1 like family member 6)
- SVEP1 (sushi, von Willebrand factor type A, EGF and pentraxin domain containing 1)
- IFIT1 (interferon induced protein with tetratricopeptide repeats 1)
- CALCA (calcitonin related polypeptide alpha)
- NPIPB9 (nuclear pore complex interacting protein family member B9)
- HSH2D (hematopoietic SH2 domain containing)
- CPTP (ceramide-1-phosphate transfer protein)
- SH3YL1 (SH3 and SYLF domain containing 1)
- SOX10 (SRY-box transcription factor 10)
- C19orf38 (chromosome 19 open reading frame 38)
- KHSRP (KH-type splicing regulatory protein)
- RNF39 (ring finger protein 39)
- HES2 (hes family bHLH transcription factor 2)
- SLC10A7 (solute carrier family 10 member 7)
- OPRL1 (opioid related nociceptin receptor 1)
- NPB (neuropeptide B)
- DGKH (diacylglycerol kinase eta)
- MANSC4 (MANSC domain containing 4)
- FGF9 (fibroblast growth factor 9)
- HIGD1C (HIG1 hypoxia inducible domain family member 1C)
- DCDC2 (doublecortin domain containing 2)
- APLN (apelin)
- SLC25A48 (solute carrier family 25 member 48)
- SCYL1 (SCY1 like pseudokinase 1)
- WNT2B (Wnt family member 2B)
- GNG4 (G protein subunit gamma 4)
- OR2F1 (olfactory receptor family 2 subfamily F member 1)
- PCDHA12 (protocadherin alpha 12)
- MUC4 (mucin 4, cell surface associated)
- AVIL (advillin)
- ADGRG6 (adhesion G protein-coupled receptor G6)
- MXRA5 (matrix remodeling associated 5)
- AARS1 (alanyl-tRNA synthetase 1)
- TPTE2 (transmembrane phosphoinositide 3-phosphatase and tensin homolog 2)
- SLC22A31 (solute carrier family 22 member 31)
- CPLANE2 (ciliogenesis and planar polarity effector complex subunit 2)
- MOG (myelin oligodendrocyte glycoprotein)
- KCTD16 (potassium channel tetramerization domain containing 16)
- NAT1 (N-acetyltransferase 1)
- H2BC14 (H2B clustered histone 14)
- CCDC178 (coiled-coil domain containing 178)
- BAHCC1 (BAH domain and coiled-coil containing 1)
- LEAP2 (liver enriched antimicrobial peptide 2)
- PIK3AP1 (phosphoinositide-3-kinase adaptor protein 1)
- DACT3 (dishevelled binding antagonist of beta catenin 3)
- ZNF25 (zinc finger protein 25)
- CCL25 (C-C motif chemokine ligand 25)
- C1QTNF6 (C1q and TNF related 6)
- GAB3 (GRB2 associated binding protein 3)
- HSPA12B (heat shock protein family A (Hsp70) member 12B)
- ABO (ABO, alpha 1-3-N-acetylgalactosaminyltransferase and alpha 1-3-galactosyltransferase)
- ATF5 (activating transcription factor 5)
- TIGD2 (tigger transposable element derived 2)
- RDH5 (retinol dehydrogenase 5)
- CYP27C1 (cytochrome P450 family 27 subfamily C member 1)
- ZNF446 (zinc finger protein 446)
- RGS11 (regulator of G protein signaling 11)
- TMEM200B (transmembrane protein 200B)
- TBL1X (transducin beta like 1 X-linked)
- SACS (sacsin molecular chaperone)
- TFCP2 (transcription factor CP2)
- RGS7BP (regulator of G protein signaling 7 binding protein)
- CKMT2 (creatine kinase, mitochondrial 2)
- HSPB1 (heat shock protein family B (small) member 1)
- KDM4A (lysine demethylase 4A)
- NPAT (nuclear protein, coactivator of histone transcription)
- GHRL (ghrelin and obestatin prepropeptide)
- NEIL3 (nei like DNA glycosylase 3)
- HIF3A (hypoxia inducible factor 3 subunit alpha)
- LZTS1 (leucine zipper tumor suppressor 1)
- ZSCAN1 (zinc finger and SCAN domain containing 1)
- HCN3 (hyperpolarization activated cyclic nucleotide gated potassium channel 3)
- APC2 (APC regulator of Wnt signaling pathway 2)
- SPDYE18 (speedy/RINGO cell cycle regulator family member E18)
- EFCAB6 (EF-hand calcium binding domain 6)
- RYR2 (ryanodine receptor 2)
- MSH3 (mutS homolog 3)
- SANBR (SANT and BTB domain regulator of CSR)
- PRKG2 (protein kinase cGMP-dependent 2)
- CRYGD (crystallin gamma D)
- AP3B2 (adaptor related protein complex 3 subunit beta 2)
- EP400 (E1A binding protein p400)
- SF3A1 (splicing factor 3a subunit 1)
- SDC1 (syndecan 1)
- TICAM2 (TIR domain containing adaptor molecule 2)
- PNMA3 (PNMA family member 3)
- HELZ2 (helicase with zinc finger 2)
- SDR42E1 (short chain dehydrogenase/reductase family 42E, member 1)
- ZFP69 (ZFP69 zinc finger protein)
- TMEM121B (transmembrane protein 121B)
- BTBD7 (BTB domain containing 7)
- FAM107B (family with sequence similarity 107 member B)
- CACNA2D1 (calcium voltage-gated channel auxiliary subunit alpha2delta 1)
- TAF8 (TATA-box binding protein associated factor 8)
- EIF3H (eukaryotic translation initiation factor 3 subunit H)
- PCK2 (phosphoenolpyruvate carboxykinase 2, mitochondrial)
- SIN3B (SIN3 transcription regulator family member B)
- IPO7 (importin 7)
- RBL1 (RB transcriptional corepressor like 1)
- CUEDC1 (CUE domain containing 1)
- ZNFX1 (zinc finger NFX1-type containing 1)
- CLEC2D (C-type lectin domain family 2 member D)
- FBXL13 (F-box and leucine rich repeat protein 13)
- PLEKHG3 (pleckstrin homology and RhoGEF domain containing G3)
- ID1 (inhibitor of DNA binding 1)
- FYB2 (FYN binding protein 2)
- AK4 (adenylate kinase 4)
- ZNF287 (zinc finger protein 287)
- RWDD2B (RWD domain containing 2B)
- TLR5 (toll like receptor 5)
- WDR72 (WD repeat domain 72)
- PPME1 (protein phosphatase methylesterase 1)
- PCF11 (PCF11 cleavage and polyadenylation factor subunit)
- ADAMTS10 (ADAM metallopeptidase with thrombospondin type 1 motif 10)
- COQ10B (coenzyme Q10B)
- TMED2 (transmembrane p24 trafficking protein 2)
- ZNF580 (zinc finger protein 580)
- MAP2K7 (mitogen-activated protein kinase kinase 7)
- GPM6B (glycoprotein M6B)
- RIMS2 (regulating synaptic membrane exocytosis 2)
- IGSF21 (immunoglobin superfamily member 21)
- KIF20A (kinesin family member 20A)
- PCSK1N (proprotein convertase subtilisin/kexin type 1 inhibitor)
- FAM171A2 (family with sequence similarity 171 member A2)
- CAAP1 (caspase activity and apoptosis inhibitor 1)
- THEM4 (thioesterase superfamily member 4)
- ATP5MF (ATP synthase membrane subunit f)
- NAP1L4 (nucleosome assembly protein 1 like 4)
- AKAP19 (A-kinase anchoring protein 19)
- HYDIN (HYDIN axonemal central pair apparatus protein)
- DNAJC28 (DnaJ heat shock protein family (Hsp40) member C28)
- TMEM79 (transmembrane protein 79)
- PPEF1 (protein phosphatase with EF-hand domain 1)
- FBXO4 (F-box protein 4)
- CASP8 (caspase 8)
- IRF9 (interferon regulatory factor 9)
- LIN37 (lin-37 DREAM MuvB core complex component)
- DDR2 (discoidin domain receptor tyrosine kinase 2)
- RALGDS (ral guanine nucleotide dissociation stimulator)
- GPATCH3 (G-patch domain containing 3)
